Screen: Cell-essential genes in NUGC-3
Species: Homo sapiens
Database: BioGRID ORCS
Description: To identify gene hits at an FDR < 0.05, ORCS estimated FDRs for the CERES Avana dataset using customized gold-standard positive and negative sets of genes. The custom positive set included genes essential in at least 90% of cell lines in both the CERES Avana dataset (PMID:29083409) and the 10 lines included in Bertomeu et al. (PMID:29038160). The custom negative set included genes essential in zero cell lines from one of the two datasets and in <=10% of the other dataset.
Cells: NUGC-3 (Gastric Adenocarcinoma Cell Line)
Setup: Timecourse, 21 Days
Phenotype: cell proliferation
Library: Avana (CRISPRn, knockout, Cas9)
Format: Pool, negative selection
Genes scored: 17670
Analysis: CERES
Hit criterion: Score.2 (FDR) < 0.05
Study: Meyers RM (2017), PMID 29083409

Hits (2238):
TXNL4A, SNRPD1, PSMA6, YARS1, LUC7L3, YRDC, SS18L2, TBC1D3C, POLR2L, WEE1, EIF2S1, NIP7, BUB3, EEF2, CHAF1B, PAFAH1B1, WDR43, RAN, CDC123, POLR3A, PSMB3, PSMA5, RPS20, SARS1, PSMB5,
PSMD7, DDB1, RPL12, KIF11, SF3A1, SNRNP200, VPS25, POLR1C, VCP, DDX49, UTP4, PSMA3, RUVBL1, PSMA1, SF1, POLR1A, NCBP2, CCT3, AARS1, HNRNPK, POLR3H, GINS2, RPL23, FARSB, RPL11,
MASTL, YARS2, NUDT21, PRPF8, LSM2, RPL18, ATP6V1F, AIRIM, DBR1, INTS11, NEDD1, SRBD1, RNPC3, PSMD14, ANKLE2, CDC45, MYC, SBDS, CDC16, TRNT1, DTL, PSMA2, ESPL1, ANAPC11, POLR3B,
ATP1A1, ETF1, DPAGT1, RFC2, ATP6V0C, PUF60, POLR2C, PCNA, NEDD8, CDCA8, PPWD1, RRM2, RPL37, SMU1, PWP2, POLR2B, ATP6V1A, WDR82, NSF, COPA, KARS1, RPS9, TUBGCP2, RACK1, RFC3,
URB1, RPL4, POLR2I, POLE2, TOP2A, DONSON, POLR3K, CDK1, CKAP5, XRCC6, U2AF2, TUBB, RPL24, SNRPF, ATP6V1B2, PRELID1, UTP15, CDC27, SPC24, NUP93, PSMB4, NCBP1, CLTC, SRSF7, RABGGTB,
DTYMK, MAK16, PELP1, TBCB, BRF2, TSR1, SF3B4, LRR1, ATP6V0B, RPL8, GUK1, XPO1, POLR2J, XAB2, TRMT112, ZPR1, OSGEP, SMC2, RPS29, COPS5, SOD1, ZMAT2, ATP2A2, CIAO3, CDC23,
DDX56, SNRPA1, POLR2A, RPS11, INTS9, ISCU, TONSL, NCAPG, MED8, DYNLRB1, GTF2B, PFDN2, PDRG1, DHX37, ARIH1, SRP54, NARS1, SNRPB, PHF5A, SNAPC1, PRC1, UBTF, CPSF4, POLR2E, PSMA4,
RPL7, DUT, COPB1, ACTL6A, BUD31, SRSF2, MTBP, RPL9, CDK7, CTCF, ALG11, YJU2, SNW1, PLK1, RBM22, HAUS5, LONP1, DDX54, POP5, GEMIN6, DHX33, VARS1, GTF2A2, ATP6V1G1, ECT2,
GINS1, RNGTT, RPP21, RSL24D1, CIAO1, TARS1, NFS1, RRP12, FAU, SF3B5, WDR12, LYRM4, ALDOA, GPN2, SAE1, RPL27, RPAIN, COPS6, TXN, ERH, UBE2I, CLNS1A, KPNB1, PRPF19, RRM1,
ZBTB11, CHMP6, SAP30BP, THAP1, TRRAP, NOP58, COPS3, SEC61A1, SEC13, RPS16, MED11, NOP2, CFLAR, ORC6, HAUS1, PSMB6, RAE1, EIF4A1, RPAP1, METTL16, RPS6, RMP64, CENPN, CDC20, RRS1,
SF3A2, RCC1, PRPF38A, POLR2D, LSM7, COPG1, RPA1, RPL10A, ELOB, NELFB, IARS1, PSMD4, SCAP, CENPK, RSL1D1, SRP14, DYNC1H1, PMPCA, NUF2, UBL5, SNAPC5, HSPA9, GPN1, CFAP298, EIF3B,
ARMC7, USP36, SNRNP35, GEMIN5, AURKB, DDX41, RPL5, RPL14, RAD21, GGPS1, EIF2B3, DDX47, SMC3, TIMELESS, RACGAP1, MTOR, ELL, NOC3L, WDR18, RBM25, NDC80, TAF1C, PPP4C, SNRNP70, NMD3,
PDCD2, CNOT3, PSMG4, QARS1, MMS22L, DNM2, PRIM1, CCT4, HARS1, MIS18A, AFG2B, EIF5, PSMD3, CDIPT, TUBG1, CHCHD4, POLD3, SUPV3L1, DHDDS, CSNK2B, TRAPPC3, SF3B3, TIMM10, EXOSC8, PPA1,
AFG3L2, TOMM22, RPN1, NAE1, MCM5, RBM14, SNRNP25, CAPZB, UBE2N, INTS3, CCT2, U2AF1, WDR77, LRPPRC, EIF3CL, CPSF2, MRPL21, WDR7, BIRC5, DNAJC17, MCM4, SF3B2, ESS2, DDX55, PRMT1,
DHX8, PRELID3B, ACTR6, CIAO2B, CHD4, MED30, RPS19, WDR55, SUPT6H, ALG2, PRPF31, PCBP2, GSPT1, GAPDH, ELP3, NRDE2, GPN3, CENPW, PSMA7, TRIAP1, WDR74, MNAT1, ILF3, RABGGTA, NOP10,
SDE2, TAMM41, YKT6, RPS15A, COPB2, FBL, NCAPG2, MARS1, PRMT5, CDC5L, NPLOC4, EIF3I, MCM7, SNAPC2, RUVBL2, RPL31, UBA3, UFD1, PSMD13, MED4, SSRP1, MRPL57, SMC4, MRPS21, CCNA2,
DHPS, BUD23, SUPT5H, RPS28, PAXBP1, PRPF38B, BUB1B, SNAPC3, TNPO3, TANGO6, CDC6, RPS3, MTPAP, MRPS11, TUT1, TOP3A, LSM8, SNU13, HARS2, DHX15, GINS4, PSMB2, PHB1, SPOUT1, IMP4,
ANAPC2, SYS1, RPLP0, SNAP23, SNRPE, WARS1, PKMYT1, COPE, WDR1, PPP1R12A, MRPL33, HNRNPL, DAD1, NAA15, CRNKL1, KIF23, CRCP, MTREX, SMG1, LTO1, TRAIP, SLC7A6OS, PSMG2, SOD2, PMPCB,
MRTO4, NUP43, RANGAP1, RPL3, ISY1, PDCD11, NOL10, CDT1, NAA50, DCTN5, DYNC1I2, SFPQ, SSU72, POLR1B, ZNF830, PPP1R2, MIS18BP1, MRPS23, PFN1, EIF4A3, MCM2, USP5, GRWD1, UQCRC2, GRB2,
ARL2, EIF3A, ELP5, GMPPB, SHQ1, TAF6, PGD, WBP11, TOPBP1, RPL32, ACTB, CUL2, NCAPH2, VHL, DDX23, COPS4, NAPA, GFM1, TRAPPC1, SRSF3, CHMP2A, CCT8, PRPF6, DNM1L, MRPS6,
PELO, RAD51D, THOC7, WDR75, NOP14, PSMC5, RPAP3, MRPL10, NCAPD3, SNRNP27, NDUFS5, SLU7, PNPT1, SRSF11, DMAP1, NFYC, MRPL39, SON, CHEK1, CDC73, EXOSC4, RMI1, LSM3, PSMD6, CDC7,
UTP20, PKM, TOMM40, TINF2, CPSF1, SENP6, PFDN6, PRPF4, PTCD3, MFAP1, EFL1, RPP30, SNRPG, EXOSC6, NOL9, EMC3, VMA22, MRPL38, RPL7A, RPL36, KRI1, RPTOR, RBM28, SACM1L, EFTUD2,
INTS1, UROD, PCBP1, YEATS4, NUP85, MMS19, PPP1R8, PSMC3, MAD2L2, RPL19, MED6, RPS12, PAK1IP1, ZNHIT2, EIF5A, NOP56, COPZ1, EARS2, PPP2R1A, CHMP5, TTC27, RRP1, SMARCB1, GNL2, NHLRC2,
CHERP, NACA, PSMD11, PPAN, RPS8, MRPL4, ACTR2, MEPCE, CYCS, RPP40, LSM6, RPA3, PDS5A, RPL37A, MED1, UBA2, GARS1, RBBP8, PI4KA, LETM1, SUPT16H, RPLP2, H3C15, ANAPC4, MDN1,
IK, HNRNPM, ADSL, POLR2G, MARS2, SBNO1, RAD9A, CENATAC, PAF1, HSPD1, ACTR10, ABCE1, CCND1, PES1, ELP1, SRSF1, SRP72, NUP133, TBCA, ELP6, RPS13, KIF18A, TAF5, IPO11, H2BC11,
RNMT, NDOR1, SLC39A7, BRIX1, BYSL, WDHD1, TTK, GRPEL1, RPS18, HNRNPC, KDM8, BANF1, CARS1, UBE2M, PSMG3, MRPL15, CHORDC1, NUTF2, RPP14, SMN2, CINP, GTPBP4, HINFP, NOP16, RBM39,
TARDBP, INCENP, MRPL43, PSMB7, CUL1, GOSR2, RRN3, ATP5F1B, AHCY, CDC37, FEN1, WDR5, CYC1, EIF1AD, TCP1, RPS14, NOL6, RPS5, TMA16, RPL38, RPL18A, CCNH, PTPN23, EIF2B2, FCF1,
BRAT1, CLP1, MCM6, IMP3, EPRS1, TBCD, CHAF1A, FNTB, UPF1, SCFD1, RFC5, EXOSC10, CHMP3, ATP6V1E1, POLR1F, DDX42, SYF2, RPF2, HYOU1, KANSL3, MRPL16, PPP1CA, RPS17, CDK9, E4F1,
TTI1, CWC22, RPL17, GTF2E1, KRR1, GPS1, SNF8, GMPS, DDOST, TUBA1C, PSMC6, NOB1, POLR2K, PPP2CA, BMS1, URI1, PSMG1, EIF3D, ATP6V1D, SNRPC, VPS28, CSE1L, ZMAT5, POLE, SNRPD2,
PAM16, LARS2, POLR1E, MRPS12, CCNK, RPS25, NUP205, HSPE1, ATP6V1H, GTF2H4, SNRPD3, INTS6, UBR4, MRPL45, POLR3F, TBL3, WDR73, NSMCE1, VMP1, NSA2, ELAC2, AP2S1, MED26, NDUFB4, RIOK2,
POLRMT, COX7C, NAPG, EMC7, ARCN1, VMA12, CNIH4, EP400, EIF3G, DDX24, CMPK1, PABPC1, BRF1, IARS2, MRPS35, PABPN1, CACTIN, RAD51, DDX10, MRPS24, WNK1, MRPL27, GNB1L, TRA2B, RPS27A,
SYMPK, TRMT5, TICRR, MRPS16, SAP18, PPP1R7, METTL3, WDR4, RBBP4, PHB2, TFRC, MAD2L1, UPF2, TRAPPC4, XRCC3, RPL35, EXOSC5, SEC61G, PTPA, EBNA1BP2, CHCHD1, MED9, NOC4L, TUBGCP4, RPS3A,
AURKA, KAT8, BCL2L1, RBM19, PSMC2, TRAPPC8, RBM8A, SDHB, INTS15, SNUPN, RFT1, POLA2, LARS1, TWNK, MED17, AFG2A, DNAJA3, SRRM1, JAZF1, LSM5, XRN2, NLE1, PCID2, LSM4, ZNF217,
CENPA, POP1, ANAPC1, CDCA5, PMF1, PREB, ECD, NUS1, MRPL18, SARS2, TSEN54, CCT5, ZC3H18, TERF2, HNRNPH1, HSD17B12, SPCS3, MED7, NVL, DCTN6, MRPL12, MAT2A, CPSF3, AP2M1, NDUFA6,
ILF2, TMED2, FBXO5, GTF3C6, TRPM7, HEATR1, RBM17, ALG14, NDUFS1, KRABD5, ENO1, ALG1, TARS2, POLD1, SPC25, EIF2B4, EEF1A1, MCM3, TRAPPC11, FDXR, HDAC3, PDAP1, POLR2F, AQP7, GFER,
GTF2E2, TSG101, PWP1, GMNN, METTL14, FOXD4, POLR1H, ACO2, GEMIN7, RPS24, CMTR1, AQR, KTI12, TIMM44, THG1L, RPS23, NHP2, DDX27, NMT1, MIS12, UQCRH, PPP1R10, PPP6C, COX6C, COA7,
NUP88, MRPS34, DPH3, MRPL49, ATP5F1D, POLR2H, ZNF492, NOL8, MED24, ATP5ME, COASY, LTV1, POLD2, VPS18, ANKRD49, ZBTB35, MRPS14, FARS2, CEBPZ, TBC1D3H, CIAPIN1, EIF2B1, INTS14, NSMCE2, CENPH,
TMED7, ATP5PO, SMNDC1, AARS2, SART3, SF3B1, DAP3, UFM1, EIF4E, TBCC, RBM48, PTBP1, ZC3H8, GINS3, CSTF1, PPP1R15B, NDUFB6, ZBTB17, RPL13, UBE2L3, USP8, TAF2, TPX2, ACTR8, ROMO1,
MRPS25, ATP6V1C1, EIF3H, CTPS1, SMC6, NCAPD2, SCD, HNRNPU, TAF7, METAP2, UBAP1, NOP9, ZNF207, MRPL28, MRPL22, SRCAP, NRF1, VARS2, PSMD12, KIN, CTDP1, RPS2, U2SURP, TMEM258, TPT1,
STAMBP, SSBP1, KCMF1, MRPS22, NAA35, INTS4, SUGP1, PGAM1, DDX11, SNRNP40, QRSL1, HYPK, SEH1L, TFAM, RPAP2, PRPF3, SKA3, ZCRB1, RPA2, COX5A, EXOSC3, NRBP1, COPS2, DNAAF10, NDUFA8,
NSMCE3, INTS5, STRIP1, RPF1, TFB2M, NIFK, DDX51, RTF2, RBBP5, STX5, RPL26, PIK3C3, GBF1, TLN1, CTNNBL1, TTI2, H2BC13, TOMM20, THOC3, VEZT, RARS2, MBTPS1, SNIP1, RAD17, SRP19,
GLRX5, RPN2, DDX20, ATL2, EXOC4, LSG1, EMC1, RPL28, WDR3, BORA, SIN3A, PHAX, FMC1-LUC7L2, NCAPH, TFIP11, MYBL2, PPIE, HSCB, MRPS5, MRPL17, TELO2, ZNG1B, PSMD2, THAP11, RPS15,
IMPDH2, PLA2G10, ERCC2, STRAP, MED18, NUCLEOLIN, NDUFAB1, UTP18, MRPL53, TTC1, UQCRB, PPIL4, NELFA, PLRG1, VPS41, HAUS3, VIRMA, TICAM2, ATR, NUBP2, EIF6, TXNL4B, MRPL34, NDUFB8, METTL1,
KAT5, DCTN3, CENPT, UTP3, MRPS7, AHCTF1, NDUFB7, RPE, POLR3C, IPO7, MYBBP1A, SKP1, XRCC5, PET117, TPI1, EWSR1, GEMIN4, PRORP, DOHH, HAUS4, EIF3E, MRPL14, ST20-MTHFS, DDX18, HIRA,
YEATS2, PSMC1, RPL15, SLC25A3, MRPL47, INTS8, EXOSC2, SLC25A26, RPL23A, MRPL32, FARSA, PPP1R11, PPP1CB, COQ4, SART1, NOL12, OIP5, PYROXD1, ARFRP1, ZNHIT3, NSUN4, NUDC, UTP23, RCL1, DR1,
ISCA2, UQCRFS1, CHMP7, GTF3A, GTF2A1, BANP, MPHOSPH10, ANAPC5, EAF1, MRPL41, THOC5, DCTN2, PSMD1, CPSF6, SASS6, USPL1, HSPA5, TRAPPC5, CDK11A, CEP131, RRP15, EFR3A, MRE11, CTU2, PGS1,
HMGN2, TOP1, TUBGCP3, COPS8, MRPS27, VPS13D, NUP107, BOP1, SF3B6, RTRAF, CCDC174, H2AX, MED22, INTS7, TEX10, CDC42, RNF4, RTCB, EIF3J, DARS1, FAM86B1, THOC1, DSN1, CDK6, CREBBP,
SDHC, PARS2, RIOK1, NUP62, NDUFB10, RFK, CCDC86, SRP68, PNKP, RBMXL1, COX19, HMGCR, MRPL54, TP53RK, SEM1, MVD, PSMC4, ERAL1, SMARCE1, RPL27A, GTF3C2, PTCD1, CCT6A, SUPT4H1, SPCS2,
URM1, DHX36, PCYT1A, ANKRD20A2P, RFC4, HAUS6, NFYB, FIP1L1, RPL36AL, CTR9, GGTLC2, IDH3A, NAT10, METAP1, NDUFS7, MRPS10, MCM3AP, NDUFA2, SDHD, NPAT, C1QBP, TIMM9, DNAJC8, COX17, SPRTN,
ESF1, ALG1L1P, RPL6, UBE2D3, ZNF559, HGS, SETD1A, SRRT, EXOSC9, SMARCA5, PCF11, SNRPB2, TPR, YBEY, MIPEP, EEF1B2, MCMBP, IPO13, LSM10, KEAP1, MLST8, MRPS18B, VPS33A, CDH1, METTL17,
RPLP1, NOP53, ADAT2, ATRIP, SMC5, EGFR, TTF2, SRP9, INTS10, GTF3C5, TIMM13, EXOC3, ATP5F1E, UQCRC1, PAXIP1, NDUFAF3, CMIP, HAMP, INTS2, TIMM22, MOCS3, MRPL13, MICOS10, FTSJ3, TSEN2,
GADD45GIP1, LIAS, UBA5, AURKAIP1, DICER1, NGDN, STX18, LAMTOR3, POLG2, SRPRA, UMPS, SPDL1, CFL1, EXOSC7, UTP11, MYH9, CFAP20, POLR3E, ACIN1, YJU2B, YAE1, SLC4A7, ATP5F1A, NDUFC2, NUBP1,
SRFBP1, CARS2, PPARGC1B, GJA3, GFPT1, TAF1B, BDP1, IFITM2, PPIL2, NOC2L, CCDC59, CAND1, CPOX, MED21, TMX2, EXOC1, TTC4, TIMM29, NDUFB3, MRPL55, TIPIN, RGPD6, RNF8, ORC1, SURF6,
PTPMT1, LENG8, SDAD1, UBE2K, INTS13, NOPCHAP1, AK6, PEX6, CDK2, TCOF1, TFB1M, MAGOH, PPP2R3C, MRPL50, PPIL1, SPATA31A6, DIS3, BCLAF1, PSMB1, KLC2, ABHD11, NXF1, RNF14, EEF1G, MCRS1,
SFSWAP, PLK4, NOM1, DHX9, ICE2, RCC1L, EIF2B5, RARS1, MRPL20, CEP43, DLST, LAMTOR2, MRPL51, SNAPC4, CLASRP, PPIA, ANAPC13, FAM25G, ARGLU1, TIMM23, DCTN4, RBBP6, IBA57, MRM2, WDR70,
YBX1, TUBGCP5, RRP7A, RANBP2, CNOT1, TPRKB, MFN2, SUMO2, CDC40, SGO1, PPRC1, SF3A3, MTG2, HJURP, BTF3, KRTAP5-7, GTF3C4, MRPL36, NAA25, ATP5MF, PRPF40A, DDX28, SOX9, DDX52, BRCA1,
TOE1, COX4I1, NDUFB2, HMGCS1, EIF3M, TMED10, GTF2F2, XPO5, NDUFA11, UBC, CSTF3, TUBGCP6, PFDN5, MRPS18C, BRD4, MEN1, TSEN34, GTF2H2C, MVK, BCS1L, CNN2, TXNRD1, OPA1, TSPYL5, C9orf78,
TADA3, MRPL9, MRPL2, AGAP5, COX5B, WDR24, ATP5F1C, ORC5, ELP2, SGF29, SLC35B1, ASB6, GET3, PPY, MRPL35, GTF3C1, RBM42, FBXO7, MRPS31, PEX26, LSM11, SEC61B, MRGBP, GNL3, VPS51,
PAK2, PAICS, CCNB1, EIF4G2, HSPE1-MOB4, HEMK2, SMG5, H2BC14, PEX1, ARPC3, EMC4, NUDCD3, TUBA1B, NOL11, MED10, TAF8, TDP2, CSNK1A1, SCAF8, ZMYND8, NDUFS8, FXN, EIF1, CAD, EIF4B,
GTF2H1, SRRM2, PDCD7, CUL3, NDUFAF7, SPDYE1, ARPC4, EIF4G1, TEN1, VRK1, HAUS8, COX11, NDUFAF1, NOTCH2NLA, OR1E2, CAP1, NAA20, NPEPPS, SUGT1, NDUFS2, NDUFB9, SRPRB, NARS2, RTF1, MTG1,
MED23, MRPL46, CCAR1, C19orf53, ACTR1A, RPS7, HSD17B4, OGDH, EIF3F, NPM1, CADM4, CRIPTO, RAD51C, PFDN1, DARS2, ANAPC10, OLFML3, ATF4, CRLS1, SMG6, DDX6, RPS27, RPSA, RTEL1, RPL41,
BRCA2, COG3, RPS19BP1, RPRD1B, CHTF8, EXOC5, OSTC, ANAPC15, CHMP4B, ALYREF, COX10, NUP214, ATP6V0D1, CACNB3, NSRP1, ICE1, INO80B, IFITM3, ZNG1E, CPNE7, ZNF253, SRSF10, SLC7A5, ABCF1, NOLC1,
FNTA, ATP5PB, DHODH, DIMT1, BUB1, OTOP1, RPIA, COA6, MED28, ADAT3, RBAK-RBAKDN, RPL34, MFN1, POU5F1B, TGS1, NDUFV1, PTPN11, NKAPD1, RPL7L1, INS, KRT17, LRRC37A3, LRRC37B, MSTO1, AGAP6,
ZNHIT6, SCO1, KNL1, TSFM, H2BC4, TBCE, ZNF442, NDUFA9, PYM1, EDC4, ATP5MG, PRPF39, UQCRQ, INTS12, SDHA, EEF2KMT, RIC1, CENPE, POLR3D, COX6B1, GABPA, MRPS9, TRMT61A, NUDT4, ATP5PF,
LIG3, CEP85, PRRC2A, USP7, UBR5, RICTOR, WDR25, NDUFA10, MED29, DHX16, LAMTOR4, TRMT10C, HUS1, FASTKD5, SKIC8, ZNF407, USP39, PPP4R2, RPUSD4, OR1D2, NCOA4, BCAS2, DRAP1, INO80, TADA2B,
ISG20L2, THUMPD1, ELOC, NDUFB5, NUP98, PALB2, TFDP1, OR7D4, MRPS28, CFDP1, GOLGA8K, PDCD6, MRPL23, XPOT, SLC2A1, TADA1, POTEG, H3-3A, PSMD8, RCOR1, ACOX1, AKIRIN2, MOG, EPN3, TAF6L,
COA5, KRTAP4-2, RTTN, H3C13, KANSL2, ALX3, GTF2H3, NPIPA5, PNN, ZNF574, GOLGA8N, SDHAF2, BPTF, ZNF468, RNF40, SOCS3, SSB, HEXIM1, LIN54, COX15, NDE1, THAP12, MRPL48, AASDHPPT, MRPL44,
MAU2, GET1, RRAGC, BAP1, XRCC2, DDX46, TAF1A, TKT, NDUFV2, CDC26, RBM18, SLBP, BARD1, CDAN1, PTTG1, ZNF254, ORC4, MRPL37, DPY19L2, DDX5, SRSF6, NASP, UTP6, VPS37A, H2BC6,
POLG, ZNF676, FECH, RPL17-C18orf32, MRPL3, H2AC20, GLMN, MRPL58, RHEB, NUMBL, AMD1, GALP, PSMF1, HECTD1, UBA52, NUP155, NELFCD, ZNF236, TNNT2, EXOSC1, NGRN, RAB6A, NUP153, ORC3, NDUFA13,
ERVW-1, DCTN1, URB2, RSRC2, C1D, RPUSD3, TBC1D3B, WHAMM, FOSL1, FDPS, WAC, AATF, NOL7, CENPC, GSDMA, SPDYE2, COQ2, CTDNEP1, FNBP4, DHFR, GOLGA6L6, NUP54, TAF10, PDPK1, TRIT1,
UFL1, CEP192, CCT7, VPS35, DDX59, NAF1, RNPS1, YY1, NDUFAF8, SREK1, THOC6, MRPS17, PITRM1, FOXRED1, ATIC, TIPRL, ACSL3, ZFC3H1, PC, PRUNE1, PFAS, PRDM10, DDX19A, ISCA1, EIF3L,
TOR2A, LIN52, PRPF18, RINT1, PDE4DIP, GPI, HLA-C, RNF20, OR7A17, KCTD10, DPH6, YPEL5, DHX29, MED16, PAGR1, DOLK, CCDC144NL, EMC6, RPL30, MRPS2, SKP2, STIL, CWC25, TRNAU1AP, RFC1,
UQCC1, ZFP69B, MRPL40, RPP38, GTF2H2, OR2M3, CCNL1, SGPP1, NFRKB, PRODH, ZCCHC9, SEPHS2, ZNF816-ZNF321P, UNC45A, VPS72, LCE1C, ITGB7, CD2BP2, SET, OR11H1, EPC2, PEX14, COX16, NFKBIE, FAM133B,
PPIH, MST1, DENR, CWF19L1, SDC1, ERCC3, COX6A1, UTP25, NDUFA3, STRN, MRPL19, RUMY2, KIF14, TUBA1A, POP4, DCPS, NPIPA1, FAF2, ERCC4, EPOP, MGAT1, ADSS2, BRD8, FLII, CHMP1A,
SMARCA4, SLC25A10, PRP4K, RAC3, ARID3A, ZNG1C, ATXN10, SAMM50, PRKRA, HMGB1, SLX9, DLD, CFD, LEO1, UBXN4, BTBD9, GOLGA6L1, DDX19B, LTB4R2, NFKB2, HSF1, RPL13A, DNLZ, KRT8, PPAN-P2RY11,
RPS21, UCHL5, KDM2A, GRSF1, FAM32A, DPH5, CYS1, USP37, NBEAL1, ASF1B, ZRANB2, AAMP, TERF1, MRPS18A, SEC16A, RBM4, PDK2, NELFE, UCN, SMARCD1, SLC3A2, ATP2B1, PEF1, STX4, MZT1,
RBX1, MRM3, WDR33, ZDHHC7, WAPL, NUMA1, MICOS13, SREBF1, NUCB1, PEX10, TEFM, DHX38, SRF, KRTAP9-4, RFFL, WARS2, YTHDF2, MRPS26, MRPL30, CCDC144A, TAF1D, 729574, BET1, SDHAF1, PSME1,
SLC39A10, CTC1, SUPT20H, CCDC78, SNRNP48, RHOQ, RPL29, CCDC137, UQCC2, HMBS, SLX1A, EDAR, DPH1, GLE1, OR4F4, COQ5, CBFB, NBPF3, POLR1G, COXFA4, CYFIP1, JUNB, GAK, REV3L, MTERF4,
CEP152, COX18, KANSL1, DDX21, TACC3, TBC1D28, PIK3R4, SKA1, MED31, PSD4, GAR1, SERBP1, RAB10, TVP23C, EIF2S2, MSRB1, TRIM49C, NDUFS3, CNOT2, LIN9, DPY30, MAPRE1, DSCR4, ARF1, EMC2,
MYO1H, CLSPN, TMSB10, GSTT2B, KCNC3, TMEM235, PRKRIP1, POTEC, GATB, DRG1, RARRES2, HOXD13, DNAJC9, TIMCC, ETFB, FOXL2, ZNF273, LAMTOR1, RANBP1, IPO9, SEPSECS, MAFF, SLC39A5, DPH2, MYADM,
STON1-GTF2A1L, SCO2, PPAT, DNAJB6, SNRPA, HK2, SOX10, GTF2F1, NR2C2AP, FDX1, SP2, ACLY, PPA2, ZNF85, PABIR1, DDX1, ACHE, POP7, COG2, HNRNPF, CBX1, OR8D1, TPP2, DNMT1, KMT5A,
FH, BSG, LINC03124, E2F3, APC, NDUFC1, STK11, BNIP1, CIT, MRPS30, DNTTIP2, GFM2, MTIF2, POLQ, RHPN1, XRCC1, LSP1, BRPF1, ASH2L, C1orf216, PSTK, ZFP90, NFATC2IP, POT1, FBXO11,
ARGFX, DMRTA2, NOS1AP, COQ7, CSDC2, KIFC2, H2BC3, NPB, DPH7, COG4, WDR46, TCERG1, NUBPL, ERMP1, BOLA2, NFU1, MTERF3, SLC7A8, RNF168, OR4K1, ZNF692, ACOT12, ZSCAN20, SIGLEC1, ANKRD11,
DHX30, MEAF6, TEDC2, GOLGA6A, DDTL, CTU1, HMGA1, ACTR1B, PPME1, FDX2, GCN1, OR5K2, PYURF, PDE12, OVOL2, HCRTR1, CNOT9, TUBB8, USH1G, ELOF1, TMCO6, MCM10, GCSH, SLC25A25, RBFA,
ACD, USE1, XRCC4, TRIP6, BBLN, RRP9, ANLN, TUFM, RTN2, YJEFN3, EGLN2, CDC25B, WTAP, SREBF2, KCNJ4, MALSU1, RELA, UQCR10, TNFRSF12A, PEAK3, CEBPB, ZNF317, BICDL2, BLM, LTBP3,
AKR7A3, FBXW11, LRRC15, ANKRD36, ZKSCAN5, SPTSSA, C19orf25, DDA1, MED20, TNFAIP3, FBXO28, ANKS6, CENPS, TRNP1, SPTLC1, CTNNA1, ECSIT, TAF12, FGFR1OP2, TMEM82, GABPB1, ABT1, ZNF284, CUL7, H2AC4,
DDN, NSL1, SIGLEC14, NEMF, STARD7, LURAP1L, GRAMD1A, DDX17, ZNF658, RAD1, MPHOSPH6, C1QTNF4, ATMIN, PET100, PPP1R14B, PGM3, MTRNR2L8, TXN2, DGCR8, MRPS33, NPIPB5, GTF3C3, OR2T4, PNISR, CRACD,
EGLN1, OR8A1, SLC35G6, CHGA, ACTL7B, TUSC3, ZNF335, ING3, NDUFA5, ACAD9, OR1J1, RABIF, CYB5B, DPM2, KRAS, PPHLN1, TMEM242, MRPL24, YTHDC1, E2F1, IFT70A, NDUFAF4, COA3, PEX5, SENP1,
ACTG1, SOX15, USP10, ZNHIT1, IYD, TAF5L, STUB1, FOXK1, LCN10, DYNLL1, AVP, H2AZ1, WRN, MRPL1, PTMA, OR51I2, CS, TMEM130, OTX1, RPL22L1, DPPA5, KPNA6, DPPA2, CCNC, CWF19L2,
RASL10A, OR2T33, SCAF4, RPRD2, LPA, TNPO1, BTF3L4, FOXD4L6, RTKN, NME6, MAPKAP1, SLC39A1, SEPHS1
